Organism: Mus musculus (genes given as human orthologs)
Source: ChEA3 benchmark signatures
Content: genes that go down after a single transcription factor is knocked out, knocked down or overexpressed (GEO study)

Genes (191):
ADH1A S100A10 SUGT1 BANF1 CD24 PHC1 SNRPG MARCHF5 PPIA TUBA1B PHLDB2 ATOX1 RPL8 PHGDH MAFK HMGB2 NOP10 RECQL5 F11R KRT8 SOD1 MYBL2 RPS2 DMWD PRIM1
GGTA1P SARS1 COPS3 RPS26 LAPTM5 UQCR11 ZNRF4 MRPS24 GLDC DTYMK TPT1 DNAJC8 PMM1 RPS4X SNRPC DSCAML1 LTB4R ATP5MK PKM HMGN1 RPL36 CPNE3 GSTA4 ADH5 SF3B5
TUBA1A RPL5 MT2A COX7C CHRAC1 NDUFA2 VPS28 NDUFS6 RPS28 SYT8 COA3 EEF1A1 YIPF4 RPL7A UQCR10 NDUFA7 RPL34 SPRR1B DMTN PDHA1 BDNF HAT1 BMP7 LTBP4 ATP5IF1
PARK7 UQCRQ SPRR2E SNRNP25 UBB CKAP2 EED TSC22D1 NR0B1 RPS19 COX7B MT1A RACK1 GRK6 NDUFB8 RPL41 KRT18 PNRC2 GJB3 RPLP0 MRPS18B LARS1 SLC7A7 NDUFA11 LSM4
EGFL8 PIP5K1C DDIT4 TMSB10 UTF1 RPS27A SF3B6 DDAH2 NDUFB6 RPL19 ITM2B RABAC1 PDK1 FGF4 MAF1 HK1 TUBA1C ABCF1 RPS6 RPS12 SNHG1 CDKN1C MPP1 NUCLEOLIN CNPY2
HNRNPM RPL13 H2AC6 DCAF13 EEF2 HSP90AA1 NDUFS5 RPL10A XPO7 ZMAT3 H2AZ2 RPL6 TRIM28 GLRX3 APOE PRDX1 CKS1B TIMM13 SNU13 BAX RPL13A PSMB6 HINT1 PODXL GTF2F2
H3C2 CSRP2 RPS10 RPS23 SOX11 RPS3 NDUFC1 MRPL23 ITM2A EEF1B2 ID3 CDC123 NDUFB2 SRSF5 PCBD2 RPLP1 SNRPD2 FBXO15 RPL37 MSH2 HSPA9 ZFP42 SINHCAF RPL28 CARS1
ASH2L CDC20 LDHB GH1 KLF5 SYNGR1 HSP90AB1 CHCHD10 STMN1 RPS7 TSPAN4 GSTT2 YBX1 TMEM223 CISD1 RPS24

Experiment: SRF MUT MOUSE GSE1948 CREEDSID GENE 1399 DOWN
